# SEPT11 (DataSet_04_077)

Organism: Homo sapiens
Source: KnockTF
Method: differential expression after knockdown or knockout of a transcription factor or cofactor; direction is not given

Most changed genes, in the source's order (500):
ZFHX3, TUBA3D, ABCA4, HK3, NHSL1, TMEM132B, RNF112, EXD1, FAM153A, TRIM50, EFCAB5, CD163, ALOXE3, GNAI1, PLCZ1, NLGN4X, MAP2, FST, GPR4, SLC5A1, TBX4, DOCK10, PKD1L1, ARHGEF17, TNFRSF25,
SLC9A7, SCN5A, RAPGEF4, ABLIM1, PADI1, ROBO1, PDE4D, CNDP1, CD274, BCHE, CRYBB1, ST8SIA5, PLEKHG1, SMO, PLCH2, SH3RF2, SIRPB2, CPM, OR6N1, LGI2, RNF135, SGCZ, RANBP17, CD79A, GPR179,
IFFO1, PCSK5, PPP4R4, PMEPA1, CHIT1, TNS3, PSTPIP1, HORMAD1, GHRL, SP7, SLC26A9, ARHGEF33, TNF, ALDH3A2, CHRDL2, LSP1, RIMBP2, ANKRD44, HAS1, RASGRF2, CD2, TMEM184A, ACSM5, EGFL6, PAGE3,
LOC100294362, HTR4, TDRD6, COBL, SLC6A20, SMAD1, MAGED4B, MTUS1, KCNK7, ALOX12B, NEBL, COL23A1, ISM2, IGFBP2, PMFBP1, PRRG2, FBN3, DISP1, PSD3, BDH1, LGI3, GPC5, CAMK1D, ZFP28, NEU4,
DISP3, KIR2DL3, ADAP2, BCL11A, SH3PXD2B, NAALADL2, ETV7, FSTL4, FRMD4B, CDO1, SPTBN5, BMPR1B, CARD14, LRRTM2, OLFML2B, FBXW12, ADAM29, LYNX1, ARID3C, APOA2, TREM1, GAS7, BMP7, ZNF827, XIRP2,
NPW, H3C12, WWC1, SYN2, GPX5, MX1, AKR1B10, SULT1C2, PGC, ATP6V1C2, TFAP2B, DLEC1, GNA15, EDN1, GLRB, TPO, NKX2-2, SACK1C, ENPP2, NTRK3, RHBDL3, ECE2, SLC5A12, VEGFC, AFAP1L1,
CD200R1, DNASE1L3, ENPP6, CDYL2, LDHAL6A, GSDMA, HR, RGMB, BGN, PLA2G2C, HRH1, GPR20, ACCSL, ACTN3, APOC2, NEDD9, ZNF362, SLC4A5, ASB5, DOCK5, TMEM105, TMEM176A, SULF2, SUN3, TICAM2,
MASP2, CAMK2B, CALCRL, GHR, SEC14L4, NCAM1, HAP1, NPB, KCND2, PLPP4, FRG2B, RPLP0P2, ANTXRL, MCF2L, MSLN, FOLR3, SIPA1L2, FAM151B, MAPK10, USH1C, PRSS3, NR1H4, CAMK2A, SIDT1, IRAG1,
SEMA6A, ZFR2, RGSL1, CALD1, GNMT, PALLD, FOXJ1, STK33, MYH11, GARIN1B, CDK15, DMRTC2, DDAH1, SLC24A2, HPGDS, ZC3H11D, DNAAF8, ELSPBP1, CSDC2, VWA3A, LRRTM4, ADIPOQ, CCDC87, AGBL4, C17orf107,
GAB4, PKD2L1, RASL10A, ATP1A2, EPB41L4A, FBLN2, CYP19A1, CACNA1D, OR1F2P, ZNF890P, AMBP, IL1B, TSSK4, EPS8, RAB37, TLR1, PPIL6, WDFY4, H2BC1, ZIC1, PROM2, IL13, PAH, GRM8, C9orf153,
KCNRG, CDC42EP2, TMEM31, OSBPL1A, PNLDC1, MYL11, CASP4, MMEL1, TMEM125, CAPNS2, FER1L4, TMEM132A, GTF2A1L, PLS3, ATAD3C, DDC, CHKB-CPT1B, DNAH9, LMO3, CCDC85A, PPP2R2C, PKD2L2, SLC26A3, HCK, KCNA7,
COMP, KCNIP3, KMO, PLXDC2, NECAB1, RAB9B, PCSK2, KRT36, ASPHD2, DNAAF11, GFPT2, GSTM5, CYP2J2, RNF144B, ZNF365, CHRNA1, CMTM2, FCN3, ADAMTS16, SLC17A4, LGSN, PXDNL, GRIK4, HMGA2, RIBC1,
PLA2G4D, PLXDC1, FRMD7, AMN, ZNF804A, OR1L8, SYCE1, LOC100128398, MSC, OVCH2, CEND1, PRB3, OR2L2, LY6G5C, PRSS50, TAS2R50, FER1L6, DCAF8L1, HOTAIR, DNM1P35, NOX5, MTRNR2L8, LOC100288123, SPIB, SSTR3,
RTN4RL2, MSR1, EPB41L1, LOXL1, AQP7, KLHL25, ZNF763, HDAC9, GPR137C, MEP1B, OR2D2, CT45A3, MDGA1, TBC1D10C, MYRIP, GNRH2, GADD45G, UBL4B, HLA-A, CADPS2, RGR, HLA-DPA1, ASZ1, FBXO16, SERPINB8,
CXXC1P1, BATF, CYP3A43, JPH4, PROX1, CHRNB4, CSRP3, ACE2, KIF1A, PRDM12, HSPA12B, TRPM1, DSG3, RAB15, P4HA3, MTNR1A, CLCN1, TSSK2, KIR3DL2, SLEAR, ZFP91-CNTF, HGD, PFKFB1, GATA6, PTCRA,
PMCH, BOLL, SLC6A12, NEURL2, ADAMTS13, MGAT5B, UPK1B, GSDMC, TEKT5, PTGER1, AKNAD1, SPATA18, PITX2, TMPRSS9, PXT1, FOXD4L1, LIAT1, MEIG1, RDH12, ADCY1, PDLIM3, NKAIN1, IL1R2, THAP10, TMPRSS15,
CHST15, SYCP1, LOC153910, RPS6KA2, LYPD5, RRH, TMPRSS11B, ALB, SNCB, IL5, DPPA4, ABCA10, FAM167A, FCER1A, TAS2R60, RGL3, CDH8, XPNPEP2, OIT3, SLC26A7, FBXO43, SAMD9L, DDX60, AFF2, AFAP1,
KCTD14, KNDC1, KRT17, CRIP1, FMN1, HOXC4, CNFN, DNAI4, ABCB5, SLC7A9, VCAN, EYA2, EPHA8, SMC1B, PCDHA6, CD209, RHOXF1, ESRP2, SLC6A2, RASAL3, CACNG7, MOGAT3, CCKBR, SERPINI2, PLCD4,
ARTN, IFIT2, SMAD9, EPX, ABCC11, TSHZ3, SPDEF, GALR3, LIF, CCL25, PATJ, TRPC4, POSTN, CFHR4, HRH4, SLCO1B1, ADAMTS7, DMRT1, IRF4, CYP2C9, STAT4, CACNG8, PADI3, UNC80, GRIP2,
ST14, CLEC1A, PARP8, ABCA9, ASB16, KIF26B, DISC1, DCST1, ADAMTS9, GJB7, MAGEC3, TMEM63C, HTRA1, EVPL, MN1, CYP4F22, MYOZ2, PCSK1, LRRN4CL, ZC3H12D, ZSCAN4, HEPHL1, HHIPL1, NCF1B, SLC35D3
